Organism: Homo sapiens
Source: Enrichr library LINCS L1000 Chem Pert
Set type: genes differentially expressed after treatment with a drug or compound
Resource: https://clue.io/

Up-regulated or higher (62):
- AASS (aminoadipate-semialdehyde synthase)
- ADAM11 (ADAM metallopeptidase domain 11)
- ADCY2 (adenylate cyclase 2)
- ADH5 (alcohol dehydrogenase 5 (class III), chi polypeptide)
- AGO2 (argonaute RISC catalytic component 2)
- AP2S1 (adaptor related protein complex 2 subunit sigma 1)
- ARHGEF3 (Rho guanine nucleotide exchange factor 3)
- ARID5B (AT-rich interaction domain 5B)
- ASRGL1 (asparaginase and isoaspartyl peptidase 1)
- BBLN (bublin coiled coil protein)
- C2CD5 (C2 calcium dependent domain containing 5)
- C5 (complement C5)
- CAT (catalase)
- CBLL1 (Cbl proto-oncogene like 1)
- CCDC144A (coiled-coil domain containing 144A)
- CCL25 (C-C motif chemokine ligand 25)
- CDC45 (cell division cycle 45)
- CDH3 (cadherin 3)
- CDHR1 (cadherin related family member 1)
- CEP76 (centrosomal protein 76)
- COL8A2 (collagen type VIII alpha 2 chain)
- CPD (carboxypeptidase D)
- CREB1 (cAMP responsive element binding protein 1)
- CYP2W1 (cytochrome P450 family 2 subfamily W member 1)
- DCAF10 (DDB1 and CUL4 associated factor 10)
- DNAH9 (dynein axonemal heavy chain 9)
- DYNC1LI2 (dynein cytoplasmic 1 light intermediate chain 2)
- DYNC2LI1 (dynein cytoplasmic 2 light intermediate chain 1)
- ERLIN1 (ER lipid raft associated 1)
- FBXL12 (F-box and leucine rich repeat protein 12)
- GRID2 (glutamate ionotropic receptor delta type subunit 2)
- HLF (HLF transcription factor, PAR bZIP family member)
- HSD17B11 (hydroxysteroid 17-beta dehydrogenase 11)
- IKBKB (inhibitor of nuclear factor kappa B kinase subunit beta)
- JUN (Jun proto-oncogene, AP-1 transcription factor subunit)
- LIMCH1 (LIM and calponin homology domains 1)
- MAGOHB (mago homolog B, exon junction complex subunit)
- MAIP1 (matrix AAA peptidase interacting protein 1)
- MNAT1 (MNAT1 component of CDK activating kinase)
- NOTCH1 (notch receptor 1)
- NPEPL1 (aminopeptidase like 1)
- PLCE1 (phospholipase C epsilon 1)
- PLS1 (plastin 1)
- PLXDC1 (plexin domain containing 1)
- PLXNA1 (plexin A1)
- PPP1R14B (protein phosphatase 1 regulatory inhibitor subunit 14B)
- PTK2B (protein tyrosine kinase 2 beta)
- RFPL2 (ret finger protein like 2)
- RFX1 (regulatory factor X1)
- RPA1 (replication protein A1)
- RPA2 (replication protein A2)
- RREB1 (ras responsive element binding protein 1)
- SLC30A10 (solute carrier family 30 member 10)
- SMC1A (structural maintenance of chromosomes 1A)
- SNCA (synuclein alpha)
- SOD2 (superoxide dismutase 2)
- SOX11 (SRY-box transcription factor 11)
- SPINK2 (serine peptidase inhibitor Kazal type 2)
- SPPL2B (signal peptide peptidase like 2B)
- SRC (SRC proto-oncogene, non-receptor tyrosine kinase)
- SRGN (serglycin)
- UBE2C (ubiquitin conjugating enzyme E2 C)

Down-regulated or lower (15):
GZMK, HUS1, HUNK, NALF2, APOA1, AURKA, GP2, SMG7-AS1, APOE, BBIP1, GNAO1, DKFZP434A062, DNM3, ART3, DRAM1

Gene set: CPC012 A375 6H-BRD-K98731749-10.0
